Organism: Homo sapiens
Source: Enrichr library LINCS L1000 Chem Pert
Set type: genes differentially expressed after treatment with a drug or compound
Resource: https://clue.io/

Up-regulated or higher (230):
ATAD2, CAPRIN1, PLS1, KRT10, CBLL1, BHLHE40, DDX52, IDUA, SNX6, NUP62, AOC3, CCR9, ARHGEF3, CCL25, DNAJC6, HSD17B11, HIGD1B, CEP76, CGREF1, ETV2, PPP2R5B, ICAM3, GNAQ, REEP5, PPIL2,
EIF1AX, ARHGAP11A, SLC5A6, NR0B1, ADAMTS7, UTP14A, GPRASP3, COPZ2, FSHB, CEBPD, NR4A3, ID4, RELB, CAST, ABCF2, CREB1, H2BC21, CPNE6, CORO1A, CCNA2, FBXL6, DPM2, IGF1R, SPACA9, CXCR6,
DICER1, EMG1, CACNG5, BAX, ALOX5AP, CNTNAP2, AGRN, DNAH3, ADCYAP1, ATP6V0E1, ZNF586, ESD, CCDC144A, ANXA2P1, CPD, FBXO24, CD44, CAPN10, CLEC4A, CHD8, DSG2, ASCL1, RNF34, GTPBP8, CACNA1D,
DTL, ATP6V0A1, MPIG6B, UBQLN2, CACYBP, PMM2, INVS, HLA-F-AS1, CALU, SYNGR3, SLC30A3, TM9SF2, ADH5, AQP1, ESR1, ARID5B, CARD10, HNF4G, DUSP22, MIA2, PTK2B, CLU, SLC25A13, ANKMY1, UGT8,
CDC20, APPBP2, NPTX1, IL16, OGFRL1, NOTCH1, PLCE1, ALPG, ECH1, CDC40, TCP11L1, IL22RA1, CRH, NPTN, GULP1, BMP3, SYTL2, KNL1, BRD3OS, PTGDR, ACAA2, CLEC16A, AASS, ARHGAP19, CXCL11,
VWA7, APOE, HOXB8, CACNA1F, AKR1C3, ATXN2L, MLLT11, COL10A1, SMC1A, EPN2, CEP72, ENSA, PRR14, ARID4B, LIG3, PPARG, NR0B2, DHRS12, CLEC11A, RABL6, CDKN2D, NOX4, LDB1, ABI3BP, SPAG7,
DDX31, ABI2, ZWINT, GLP2R, AKIRIN2-AS1, ZWILCH, HTR5A, IMPG1, CACNG4, PKP3, DCAF11, H2AX, BBX, DLEC1, ASRGL1, ZC3H7B, ATP2B3, TBC1D9B, IL1R2, FOXC2, ATG10, PTGES, CEP85, ADARB1, INF2,
ATP2B1, CNPPD1, NR3C1, ANK1, NRF1, HSPB3, TBC1D1, B9D2, FOXG1, ING1, DENR, HOMER2, PECR, IL2RB, IKBKB, CORIN, CAPN1, HSP90B1, IKBKE, FSHR, DYNC1LI2, FERMT2, CDC14A, ELP3, HBB,
ITGA2, NOP14-AS1, CRISP1, AKT3, JAG2, C2CD5, COPS8, APBA1, ANXA2P2, DKFZP434A062, ADAR, GHR, EPS8, GALR2, CHN2, ARHGAP22, SIRT3, C2CD2L, HHEX, TATDN2, CFH, TRIM13, GNAT1, RBM6, DPT,
ZNF132, ARHGEF18, CCL17, FN1, CEP68

Down-regulated or lower (164):
ABHD2, ACOT13, ACTB, ADAM3A, ADAM5, ADCY1, ADGRE3, ALAD, ALDOA, ALOX12, ALOX12B, AMD1, AMH, ANKHD1, ANKLE2, ANKRD12, ANKRD2, ANKRD27, ANKRD36BP2, ANTXR1, ANXA2, ANXA3, ANXA5, APAF1, APOA1,
APP, APPBP2, ARHGAP26, ARHGAP28, ARHGDIB, ARL1, ARMC8, ARNT, ARPC5, ARSB, ASB1, ASGR1, ASNS, ATG2B, ATOX1, ATP2A3, ATP8B4, BCAR3, BCL6, BTN3A1, C2CD2, C7, C8orf44, CABIN1, CACNG2,
CAPZB, CASP3, CD14, CD320, CD47, CD84, CDH18, CDHR5, CDKL5, CENPA, CES3, CHD9, CHI3L1, CHRNA4, CHST15, CLDN9, CLSTN1, CNIH1, CNOT4, COA1, COBLL1, COL5A1, COX5B, CYP2C9, DAXX,
DBN1, DCAKD, DDOST, DEGS1, DNAJC4, DNASE1L1, DPP6, DSCC1, DUSP3, DUSP4, EED, EFCAB14, EGFL6, EIF2B1, ELMO1, ELP1, ELP6, ERI2, F2R, FBN1, FBXO11, FBXO28, FERMT2, FGFR2, FKBP4,
FLNB, FOLH1, FRAT2, FUBP1, FUT2, FXYD3, GABRG2, GAS7, GDF2, GFI1B, GK, GMIP, GNAS, GPATCH3, GPX7, GRAMD4, GUCA2B, GUCY1A2, H2AC4, H2AC6, H2BC5, H2BC9, HLA-DMA, HNRNPC, HOXC4,
HROB, IARS2, IKBKE, IL1B, JMJD6, KIF14, KIFBP, LAGE3, LSR, MOG, MRPL19, MYL9, NIBAN1, OPLAH, OXCT1, P2RY13, PAFAH1B3, PPP1R13B, PRR15L, PSME2, RAB11B, RALA, RFX5, RPN1, RPS6,
RUNX1-IT1, SACK1E, SMYD3, STAT5B, TENT5A, TFDP1, TGFBR2, TIMM17B, TNIP1, TRAM2, TUBB6, UBE3C, ZC2HC1C, ZMYM2

Gene list: CPC019 MCF7 24H-BRD-K49010888-10.0
